Gene set: ST-4034902
Species: Homo sapiens
Database: Enrichr library LINCS L1000 Chem Pert Consensus Sigs
Set type: genes differentially expressed after treatment with a drug or compound
Resource: https://maayanlab.cloud/sigcom-lincs/#/Download

Up-regulated or higher (246):
NUAK1, RRAGD, EFR3A, AGT, GREB1, SATB2, PXMP2, KIAA0753, TYMS, ID3, CDYL, PPT2, PTPRZ1, NSG1, MAN2A1, PMEL, POSTN, IFRD2, KRT17, GNAS, NR4A2, SFRP4, MBOAT2, ATP2B4, COL11A1,
CCNB2, VLDLR, RIMS3, DUSP7, AKIRIN1, PODXL, SHQ1, CLEC2B, NFE2L2, PRL, INHBA, S100A9, LPAR6, IFIT1, KRT14, RHOBTB3, PTGER4, UBE2A, NCAM1, ETV5, PEX6, CALML3, SQLE, MEIS2, ALDH1A3,
SLC4A4, GOLGA8H, KRT13, KRT5, IFI27, PTTG1, FGFBP1, SLC14A1, IVNS1ABP, SLC16A1, TRIP13, SERPINI1, RNF144A, PTN, MN1, AQP3, SERPINE2, GJA1, TUBB3, NR4A1, SERPINB2, KLK5, REXO2, HNRNPL, IFITM3,
MMP11, SYT1, CTSV, DEK, ATP2A2, C2CD5, TJP2, LRRC8B, UCHL1, KRT6A, MATN2, PLTP, EGR3, POU4F1, UBE3C, CAPN3, ALCAM, LAP3, KCNS3, CSGALNACT1, CAPRIN2, COLEC12, FUT1, PDZRN3, CRELD2,
MYBPC1, PLK2, CSRP2, SRPX, BHLHE41, KLK8, HMGCS1, SRSF5, COL16A1, HAS2, SLC47A1, BEX4, GSTA4, TFRC, SUV39H1, SCD, CCNB1, CCNF, ANOS1, NOTCH1, VSNL1, CCK, AHSA1, HSPA2, PARP12,
CYTL1, PLPP3, NEFH, SPRR1B, ARHGEF3, TNFSF10, SPARC, CST1, KIFAP3, DBI, IFI6, RBP1, KRT23, CA2, KANK1, HERC5, CLUH, KLK6, CASP2, TUBB4B, GOLGA8A, CD83, POLE2, LRIG1, AGPAT5,
COL7A1, SPRR1A, TYRP1, TCF12, IFIT3, KRT6B, BAMBI, SLC26A2, NKX3-1, NR0B1, DIPK1A, CLDND1, CYP24A1, FABP7, LCN2, PIP, LAMP5, SMC6, GNG5, GAD1, RPS6KA5, RAB4A, TCEAL2, LYPD3, UCK2,
ZNF331, IFI44L, TBC1D31, FXYD3, SH3BP4, NEBL, ADCY2, KRAS, TP63, LAMP3, COL18A1, RIN2, KCNN2, TRIM29, IL1RN, ZNF706, DCT, PLP1, S100A2, PCOLCE2, USP18, PLAT, PROM1, PTPRE, CALHM2,
PTHLH, IFIH1, GAS1, EDNRB, SLC5A6, NDRG4, CD93, GALC, LEF1, GREM1, ZIC1, KLK11, LY6D, MYH10, KRT16, ZW10, ID4, MX1, FBXL12, ARMCX1, S100A7, S100A8, PIK3R4, OAT, CALML5,
SERINC5, FABP5, CLCA2, HBB, ABHD17A, RSAD2, SERPINB5, PFKP, MPDZ, JAG2, CEACAM1, RPS4Y1, LRRC8D, RELB, NXN, SCUBE2, CEACAM6, PSMD6, FERMT1, GATM, TPPP3

Down-regulated or lower (242):
CLC, DDX42, ALDH2, HOXC10, RMND1, STK17A, RBP4, STC2, DYNLRB1, PHF20, SSBP2, ATP10D, GGCX, TRAM1, SPTBN1, DCPH1, BTK, ACKR1, CD151, CXCL13, CPM, IL32, C4BPB, CREBL2, DLD,
SNX11, MS4A1, CD52, RGS13, GDF15, EIF4G1, PSMD9, MCOLN1, PPFIBP2, DPY19L4, ATP5PD, CP, IGFBP2, MET, CR2, KYNU, BLVRB, CCDC6, PLEK, CXCL9, TOB1, SRC, GPR171, SQSTM1, BIRC3,
SLC7A11, ASL, ERBB4, PRSS8, CD72, ANXA9, CSRP1, HSPB6, RBPMS, CHAC1, ANXA10, ELF3, PYCR1, HOOK2, FAM110B, CPA3, COPZ2, ASNS, PSPH, HGD, DDIT3, CHI3L1, ARMCX6, NUCKS1, MMP9,
SYNGR2, ZNF91, CITED2, PHLDA1, SUOX, HLA-DPB1, C1RL, CALB1, PAX5, IFRD1, HOXB6, ZMYND8, DAB2, UCP2, LYZ, CPB1, KLRB1, SEC62, NNMT, SLC3A1, ZNF277, GZMK, NADK, CPNE1, GFPT1,
DSTN, PLAC8, RUFY2, ALDH1A1, ITGAE, IL6ST, PLXNB2, HLA-DQA1, TGFBR2, TFPI, RAD23B, COBL, HMOX1, DACH1, FYB1, CD27, PDE2A, SDC2, TMEM106C, MGLL, RAB20, HHEX, FADS3, DNASE1L3, PAWR,
SLC3A2, SEL1L3, LSM5, VAMP8, ACP2, VTCN1, MDK, CDH1, PLIN2, JAG1, SLC38A1, SHMT2, EPCAM, RABGAP1L, IL7R, TRIM2, TBL2, SAMSN1, RHOB, TBC1D9, CHIC2, GRAMD2B, ACAT2, CFI, ARHGAP29,
OSMR, CLEC2D, LGALS3, FGFR1, PTX3, ESR1, DSE, APLP2, ITPR3, VNN1, MTHFD2, CLU, CFD, TAX1BP1, TLR4, HLA-DQB1, ALB, G0S2, ANKMY2, MYO5C, IGSF6, FTH1, TXNIP, HAMP, FCGR2B,
ABCC3, KRT18, GK, ADH1B, CA12, FSCN1, GPRC5C, ASS1, AGR2, SERPINA1, MT1F, PLOD1, DDIT4, STS, CIAO3, CCL20, PLEKHF2, IL15, KANSL2, KRT8, FTO, FOLR1, PHLDA2, ABCG1, CEP57,
FRY, APOB, ANKRD10, FBP1, MAP3K7CL, MYL6, TRIB3, CCL19, CCDC86, BLNK, SLC2A4RG, LY75, TCIM, TP53, CCR5, CXCL6, BASP1, RNF167, CASP4, COTL1, OGFOD3, CGA, CD19, GLIPR1, POLR2G,
RRP8, CCR7, SPINK1, RASGRP1, HEBP1, PLAAT4, MAOB, CDK6, SDC4, TMT1A, ELL2, AHNAK, IL18, PRDX2, ADGRF5, SEPHS2, ALDOB
